BRD-K00974016
Homo sapiens, Harmonizome dataset LINCS L1000 CMAP Chemical Perturbation Consensus Signatures

Set type: small molecule perturbation
Association: gene-small molecule associations by differential expression of gene following small molecule perturbation
Measurement: gene expression by L1000 assay

Increased expression (226):
RBM25, PPP2R1B, GMNN, NUP62, HSP90B2P, MAPK1IP1L, BACE1, TBC1D2B, CBR1, ITGB5, RAD54B, ATP6V1A, MAP3K4, MTERF4, RBM4B, PRCC, SETD1B, EIF4E2, CLINT1, STK25, ASPM, RAF1, PASK, WDR59, ARMC9,
TPX2, XPO1, ATG4B, ZNF211, PEX11B, TROAP, ZCCHC14, CCNL2, FMR1, FAM193B, AREL1, MBIP, PIP4K2B, DEPDC1, ZNF550, FBXO9, TGS1, PLEKHF2, CHERP, TMEM168, EED, PNN, KLHL12, MRFAP1L1, UBE2W,
GSTM3, CCDC6, GTF2E1, SLC30A5, HLTF, APMAP, AUTS2, SLC35A1, PRP4K, HMGB3, SUSD6, CEACAM6, SMNDC1, ELOC, CSTF3, PALS1, RNF8, TMEM70, TWSG1, PIGN, NUDT21, RCOR1, TMEM242, CDK12, RPA2,
PEPD, TIAL1, CKAP5, MDN1, EFEMP1, KPNA2, INTS8, SAR1B, TTK, UNC13B, CDK1, YTHDF3, MAP3K5, ASIC2, ENY2, PTPN21, CNOT6, OTUD4, SHROOM2, OTUD3, SIM1, FBXO5, CNIH4, ZNF460, MORC3,
DDX41, IKZF2, CENPT, TMEM120B, DR1, ACAD8, SEPTIN2, UNC119B, FOCAD, ANKRD46, FASTKD1, BIRC5, DCP2, MON2, CSE1L, CUL3, TOPORS, PSMC4, PDCD10, NUP153, MYH4, SPTSSA, DLGAP5, PLCB4, PARP1,
MOB4, PIAS3, DICER1, TERF1, SLC39A9, PREP, SPP2, PCCA, ARFGEF1, DDX50, PSMA5, SLAMF1, MBD4, DHX16, BCLAF1, FUBP1, DPY19L4, FARP2, DEFB1, GIGYF2, RPL17, WDR91, PLPPR4, MAP3K9, PRPF40A,
POU4F1, ZKSCAN4, ZNF83, ATP6V1H, KLHL3, METTL17, CLEC1B, TYW2, GCDH, VGLL3, RWDD1, FOXN2, CMTR1, ANTXR1, IFNA2, HOXD10, SF3B1, ZNF223, HSD17B1, UCHL1, SNX19, POMT1, PSMC6, KATNA1, NDC1,
RRP8, PPP1R12A, CLC, PSRC1, HELZ, SUPT16H, ATXN3, FNBP4, SCP2, PRR14L, TMPO, DIRAS3, ATP10D, RBM12B, SNORA21, UBXN2B, RSBN1, RAB2A, CAND2, COIL, FNTB, EXD2, STX16, BLCAP, NDUFA10,
RPS19, IFNGR1, MFN1, RNF138, PAXBP1, PHKG2, AP5M1, MTDH, CPNE3, NHS, PRKAB2, KIDINS220, HPSE, IMPACT, ZNF266, LUC7L3, ZC3H14, ATP1A1, INPP5B, TAF4, RANBP2, ESPL1, COPS7B, PLAGL2, TBP,
KRTAP5-9

Decreased expression (227):
RFC2, ZNF91, TWF2, ZKSCAN1, METRN, DENND5B, PRR34, ATF3, PARN, PDIA2, PDE1B, NME6, TAPBPL, NRXN1, TTYH1, LIPF, SOX9, FBN2, HES1, PTN, CHST11, SDF2L1, OSBPL10, NR2F1, NFATC1,
CTNND2, GAST, GPRC5B, FOS, ABHD14A, DIO3, LMAN1L, ADGRG1, TRIM9, SLC25A13, COLGALT2, G6PC2, ESR2, LRRC23, CDH22, TBX2, HEMK1, ADM2, HAAO, PDE4D, CHRNB1, NT5C, NDUFAF3, MAFF, RSL1D1,
RHOB, LYZL6, TBL1X, CLCN4, OARD1, FRZB, DNAJC1, FOSL1, TNFRSF21, WWOX, ESPN, HS1BP3, KLF2, ST8SIA1, IGF2BP1, NAA80, TLE5, SLC52A2, RGS5, H1-0, EPM2A, ZNF768, SFMBT1, NHERF4, IER3,
DUSP5, TMC6, EVA1B, RIPOR1, LTBR, PMP22, EFCAB6, SNCAIP, ATP1A2, NUDT18, MCAM, LRP2BP, EGR1, COL9A2, NRIP2, TSC22D1, BAG1, PALLD, LYZ, TMEM121, S100A6, ABHD11, IL1RAPL1, FKBP2, BSPRY,
AFF2, COL9A1, CCDC85B, ABCG2, UNKL, CYB561D2, SIL1, CPA4, RAI14, KLF6, GABRD, DDOST, DNAJC22, AMDHD2, ANKRD11, FLT1, CERS6, BBOX1, TSR3, ANKRD1, SHARPIN, PRKACG, FOXF1, SPRY2, PLEKHA5,
ENPEP, KCNG1, CEND1, MANF, RAB32, GTF3A, LHX1, TRPV6, TGM4, ZNF652, TMED3, SLC27A6, GSDMD, TNS4, LIPC, PHLDA1, AGAP2, ACVR2B-AS1, CAPN2, MRTO4, KBTBD11, S100A11, TPT1, BARX1, LIAS,
MAK, IL18BP, H2AZ2, DOHH, UNC5B, CNPPD1, HDAC4, PKD2L1, FZD2, USP14, SLC50A1, IL1B, ATP4A, PGF, FBXL14, ZNF593, PTPRCAP, ING4, TINAGL1, ADGRE5, PRUNE2, HOXC11, IFT140, FAM107A, PPARG,
SECTM1, CLIC1, ERC1, LAX1, RAB31, DMTN, FSTL1, LRRC17, FN1, ZNF787, ALDH1A3, NACA4P, CLDN4, PYCR3, LPP, CACNA1A, OSBP2, KRT6B, GPR161, ABL2, KRT14, ITGAX, GALNT6, VPS35, REL,
LDLRAD4, ECI1, CORO2B, SHMT2, GPR4, COPS6, KRT34, CYSLTR2, TRIB3, AKAP12, DCAF1, KRT75, ARHGAP21, CUBN, PLCL1, PLEKHB1, ERCC1, ROM1, SERPINB1, SPARCL1, PPID, PDE4C, TAF1, AXL, DIXDC1,
MICAL2, EEF1D
